Organism: Homo sapiens
Source: Enrichr library RNAseq Automatic GEO Signatures Human
Set type: genes differentially expressed between conditions of a GEO RNA-seq study

Up-regulated or higher (250):
ABCB1, ACACB, ACKR4, ACVR1, ADAM22, ADGRL2, ADM, AGL, AHCYL2, AKAP13, AL078584.1, ALDH7A1, ALKAL1, ANGPT2, ANKS1A, ANO3, APOD, APOL1, ARFIP1, ARHGAP1, ARHGAP12, ARHGEF10, ASAH1, ASRGL1, ATP10D,
ATP9A, ATXN1, BEND4, BHLHE40, BMERB1, BMPR1B, BMPR2, C1QTNF1, C1QTNF6, CA2, CACHD1, CALCOCO2, CAMK2D, CASP1, CDC42EP4, CEBPD, CERS4, CH17-478G19.2, CHCHD7, CHRM2, CHST7, CLDN1, CLU, CMAHP, CMTM3,
CMTM6, CNNM3, COG7, COLEC10, CP, CPE, CRYBG1, CSPP1, CST2, CTHRC1, CXCL11, DAG1, DAPK1, DDHD1, DDR1, DHRS3, DIXDC1, DOCK8, DPY19L4, EDIL3, EDNRB, EGLN3, EGR1, ENC1, ENHO,
EPB41L4A, EPS8, ERAP2, ERICH5, ESYT2, FAM8A1, FBN1, FBXO30, FGD4, FGD6, FHOD3, FNBP1, FOS, FOXP1, FRY, FRZB, FZD8, GALNT18, GBP2, GBP3, GBP4, GHDC, GNAI1, GOLGA8A, GVINP1,
H2AJ, HIPK3, HLA-J, HPGD, ICAM1, IDO1, IGF1R, IL18R1, IRF1, ITGB5, ITPR1, JAG1, JUNB, KANK2, KAT2B, KCNK12, KDM5D, KDM6B, KLF13, KLF4, LGR4, LHCGR, LHFPL2, LIPG, LMCD1,
LONP2, LPCAT3, LRRC1, LTBP1, LXN, LYN, LYVE1, MAB21L2, MAN1A1, MAOA, MAP4K3, MEF2A, METTL21A, MGST2, MPC2, MT1L, MTURN, MYLIP, MYO15B, MYO1B, MYO9A, N4BP2L1, NAB2, NCOA1, NCOA2,
NCOA7, NFASC, NFIA, NMUR2, NPY2R, NRBP2, OBSCN-AS1, OSBPL1A, OSMR, PAK1, PALLD, PAN2, PAPSS2, PCDHGC3, PCTP, PDE1C, PGAP1, PHLDA1, PLA1A, PLCB1, PLEKHH2, PON2, POSTN, PTGER2, PTGER3,
PTGIS, PTP4A3, PTPRN2, RAB27A, RALGAPA2, RARRES1, RASSF8, RNASEL, RNF144A, RNF217, RNF24, RP11-290H9.2, RTP4, SAMD14, SCARA3, SCARB2, SELENOP, SEMA3C, SERINC3, SERINC5, SERPINB1, SGK1, SH3BGRL2, SHISA3, SIPA1L1,
SIPA1L2, SIRAL2, SLC12A6, SLC45A4, SLC46A3, SLFN5, SMAD6, SNCA, SOCS3, SORT1, SPAG9, SPRY4, SSBP2, STING1, STOM, SYNM, TAP2, TBXAS1, TES, TGFB3, TGFBI, TGFBR1, TGFBR3, TIMP1, TMEM100,
TMT1A, TMTC1, TMTC2, TNFRSF14, TNFSF10, TPBG, TPP1, TRIM56, TSC22D1, TSPAN11, TSPAN12, TUSC3, TXNDC16, UBA7, UBE2L6, UPP1, VGLL4, VPS36, VWA5A, WNT2, YAP1, ZBTB16, ZFP36, ZHX3, ZNF608

Down-regulated or lower (250):
ABCE1, AC112198.1, ADA, ADAMTS18, ADK, ADTRP, ALPK3, ANPEP, APCDD1L, APLN, ARF4, ARVCF, ASPHD2, ATP1B3, BACE2, BCL2L11, BTBD10, CARD11, CCDC80, CCDC86, CCN1, CCT2, CCT4, CD109, CD274,
CD34, CEP170, CHRNA1, CKAP4, CLCN4, COL1A2, COL4A6, COL5A1, COLGALT1, CTXN1, CXCR4, DAW1, DCAF12L1, DCAF13, DCP1A, DCUN1D3, DENND11, DNAH8, DUSP4, E2F4, EBNA1BP2, EIF2S1, EIF2S2, EIF4EBP1, EIF5B,
EPB41L3, EPHA2, EPHB1, EPHB2, ESM1, F2RL1, FADS3, FAH, FAM114A1, FBL, FBXL2, FEZ1, FGF16, FKBP11, FLNC, FLRT2, FNDC3B, FOSL1, FOXC2, FSD1, FSTL5, G0S2, GALNT6, GARS1, GBE1,
GBGT1, GEMIN4, GFPT2, GLCE, GLIPR1, GLIPR2, GLO1, GNL3, HBEGF, HCLS1, HES2, HMGA2, HNRNPAB, HOMER3, HSPA5, HYI, HYOU1, IDH2, IER3, IER3IP1, IER5, IFFO2, IFRD2, IGFBP2, ILF2,
INTS13, IPO5, IRF6, JPT1, KDELR2, KIT, KRT18, KRT7, KRT80, LIMK1, LINC02693, LPCAT2, LRRC59, LTBP2, LTV1, LYRM1, MANF, MAP1S, MAPRE2, MAST4, MCTS1, MERTK, MICAL2, MREG, MTHFD1L,
MTMR10, MTUS1, MYC, MYDGF, N4BP3, NCS1, NFE2L3, NLGN1, NMT2, NOL4L, NRXN3, NT5DC2, NTN4, NTSR1, NYNRIN, OAF, OAT, OGFRL1, OSTC, PA2G4, PDGFA, PDIA3, PDIA4, PDLIM7, PFKP,
PGD, PINX1, PLAT, PLOD2, POLR1G, PRDX1, PRICKLE1, PRKAR2B, PRMT1, PRNP, PTGES3, PTGFRN, PTK2, PTPRF, PWP2, PYCR1, RANBP1, RARB, RARS1, RASA4, RCN1, RCN3, RNF121, RP11-382A20.3, RP11-544O24.2,
RPL22L1, RPS2P5, RRP1B, RRP7A, RUVBL2, S100A11, S1PR3, SAMD4A, SEC23A, SEC24D, SEC61G, SEMA3G, SERPIND1, SERPINE1, SGIP1, SH3TC1, SLC19A1, SLC2A6, SLC43A3, SLC4A8, SLC7A1, SMCO4, SNAI1, SNRPF, SPHK1,
SPOCD1, SPOCK1, SPRY2, SPSB1, SPTBN2, SSBP1, SSBP3, SSR3, STC2, STK32B, STT3A, SUSD5, SWAP70, SYT1, TACSTD2, TANK, TBX18, TCEAL7, TFEC, THBS1, TIMM17A, TIMM50, TIMM9, TMC7, TMED3,
TMEM184B, TMEM54, TNFSF15, TOMM6, TPGS2, TRIM16, TRMT10C, TSLIG3A, TTYH3, TUBA1A, TUBB3, TXNDC5, TXNRD2, UAP1, UCHL1, VDAC1, WFS1, XPA, XXYLT1, YIF1A, YIPF5, ZDHHC13, ZNF185, ZNF286A, ZNF365

Set: Brain Bulk Single-Cell Levels GSE79306 3
Study: GSE79306
